# CPC006 CORL23 6H-cot-10b-44.4

Organism: Homo sapiens
Source: Enrichr library LINCS L1000 Chem Pert
Set type: genes differentially expressed after treatment with a drug or compound
Resource: https://clue.io/

Up-regulated or higher (67):
- AAK1 (AP2 associated kinase 1)
- ACKR4 (atypical chemokine receptor 4)
- AKR1C1 (aldo-keto reductase family 1 member C1)
- ALDH6A1 (aldehyde dehydrogenase 6 family member A1)
- ALOX5AP (arachidonate 5-lipoxygenase activating protein)
- API5 (apoptosis inhibitor 5)
- APMAP (adipocyte plasma membrane associated protein)
- APOA1 (apolipoprotein A1)
- ARHGAP35 (Rho GTPase activating protein 35)
- ARID5B (AT-rich interaction domain 5B)
- ARPP19 (cAMP regulated phosphoprotein 19)
- ARTN (artemin)
- ASS1 (argininosuccinate synthase 1)
- ATXN2L (ataxin 2 like)
- B4GALT7 (beta-1,4-galactosyltransferase 7)
- BEX4 (brain expressed X-linked 4)
- BIRC3 (baculoviral IAP repeat containing 3)
- BIRC5 (baculoviral IAP repeat containing 5)
- BLVRA (biliverdin reductase A)
- BTBD3 (BTB domain containing 3)
- CCDC25 (coiled-coil domain containing 25)
- CCDC81 (coiled-coil domain containing 81)
- CD244 (CD244 molecule)
- CDC14B (cell division cycle 14B)
- CENPS (centromere protein S)
- CHRNG (cholinergic receptor nicotinic gamma subunit)
- CLDN7 (claudin 7)
- COPS8 (COP9 signalosome subunit 8)
- CYP51A1 (cytochrome P450 family 51 subfamily A member 1)
- DCAF11 (DDB1 and CUL4 associated factor 11)
- DMWD (DM1 locus, WD repeat containing)
- DRD1 (dopamine receptor D1)
- DTL (denticleless E3 ubiquitin protein ligase adapter)
- DTNA (dystrobrevin alpha)
- EIF5B (eukaryotic translation initiation factor 5B)
- EPOR (erythropoietin receptor)
- ERG (ETS transcription factor ERG)
- FAIM (Fas apoptotic inhibitory molecule)
- GNA11 (G protein subunit alpha 11)
- HAVCR1 (hepatitis A virus cellular receptor 1)
- IGFBP1 (insulin like growth factor binding protein 1)
- IGFBP2 (insulin like growth factor binding protein 2)
- LHFPL6 (LHFPL tetraspan subfamily member 6)
- MMP1 (matrix metallopeptidase 1)
- NIPSNAP1 (nipsnap homolog 1)
- NPAS2 (neuronal PAS domain protein 2)
- NPM1 (nucleophosmin 1)
- NPM3 (nucleophosmin/nucleoplasmin 3)
- NR2E3 (nuclear receptor subfamily 2 group E member 3)
- NR3C1 (nuclear receptor subfamily 3 group C member 1)
- PDIA6 (protein disulfide isomerase family A member 6)
- PGRMC1 (progesterone receptor membrane component 1)
- PHKB (phosphorylase kinase regulatory subunit beta)
- PVR (PVR cell adhesion molecule)
- QTGAL (queuosine-tRNA galactosyltransferase)
- RAD51C (RAD51 paralog C)
- TIAM1 (TIAM Rac1 associated GEF 1)
- TNFRSF21 (TNF receptor superfamily member 21)
- TOX4 (TOX high mobility group box family member 4)
- TRIM13 (tripartite motif containing 13)
- UBQLN2 (ubiquilin 2)
- ZSCAN18 (zinc finger and SCAN domain containing 18)
- ZSCAN2 (zinc finger and SCAN domain containing 2)
- ZSCAN5A (zinc finger and SCAN domain containing 5A)
- ZSWIM1 (zinc finger SWIM-type containing 1)
- ZWILCH (zwilch kinetochore protein)
- ZWINT (ZW10 interacting kinetochore protein)

Down-regulated or lower (117):
- ABCC6 (ATP binding cassette subfamily C member 6)
- ACAA1 (acetyl-CoA acyltransferase 1)
- ADK (adenosine kinase)
- AICDA (activation induced cytidine deaminase)
- AMACR (alpha-methylacyl-CoA racemase)
- AMDHD2 (amidohydrolase domain containing 2)
- ARID4B (AT-rich interaction domain 4B)
- ASMTL (acetylserotonin O-methyltransferase like)
- ATP2C1 (ATPase secretory pathway Ca2+ transporting 1)
- AURKA (aurora kinase A)
- BHLHE40 (basic helix-loop-helix family member e40)
- C5 (complement C5)
- CA4 (carbonic anhydrase 4)
- CAPNS1 (calpain small subunit 1)
- CARMIL1 (capping protein regulator and myosin 1 linker 1)
- CCDC198 (coiled-coil domain containing 198)
- CCR9 (C-C motif chemokine receptor 9)
- CD4 (CD4 molecule)
- CDC16 (cell division cycle 16)
- CENPC (centromere protein C)
- CEP85 (centrosomal protein 85)
- CNOT2 (CCR4-NOT transcription complex subunit 2)
- CTTN (cortactin)
- DBI (diazepam binding inhibitor, acyl-CoA binding protein)
- DDX4 (DEAD-box helicase 4)
- DEXI (Dexi homolog)
- DICER1 (dicer 1, ribonuclease III)
- DUSP6 (dual specificity phosphatase 6)
- ECHDC1 (ethylmalonyl-CoA decarboxylase 1)
- EDA2R (ectodysplasin A2 receptor)
- EED (embryonic ectoderm development)
- EGFR (epidermal growth factor receptor)
- EML3 (EMAP like 3)
- ENTREP3 (endosomal transmembrane epsin interactor 3)
- EPM2A (EPM2A glucan phosphatase, laforin)
- ERC2 (ELKS/RAB6-interacting/CAST family member 2)
- FAM149B1 (family with sequence similarity 149 member B1)
- FBXO38 (F-box protein 38)
- FBXW10B (F-box and WD repeat domain containing 10B)
- FTSJ1 (FtsJ RNA 2'-O-methyltransferase 1)
- GALNT10 (polypeptide N-acetylgalactosaminyltransferase 10)
- GAS2 (growth arrest specific 2)
- GRIK1 (glutamate ionotropic receptor kainate type subunit 1)
- HDAC6 (histone deacetylase 6)
- HEBP1 (heme binding protein 1)
- HESX1 (HESX homeobox 1)
- HLTF (helicase like transcription factor)
- HOMER2 (homer scaffold protein 2)
- HOXD11 (homeobox D11)
- HSPA13 (heat shock protein family A (Hsp70) member 13)
- HSPH1 (heat shock protein family H (Hsp110) member 1)
- HTR5A (5-hydroxytryptamine receptor 5A)
- IGHM (immunoglobulin heavy constant mu)
- IMPG1 (interphotoreceptor matrix proteoglycan 1)
- INSL6 (insulin like 6)
- ITGB3 (integrin subunit beta 3)
- ITM2B (integral membrane protein 2B)
- KCNJ12 (potassium inwardly rectifying channel subfamily J member 12)
- KCNK7 (potassium two pore domain channel subfamily K member 7)
- KDM4A (lysine demethylase 4A)
- KIF14 (kinesin family member 14)
- KLF9 (KLF transcription factor 9)
- KPNB1 (karyopherin subunit beta 1)
- KRT10 (keratin 10)
- LPGAT1 (lysophosphatidylglycerol acyltransferase 1)
- LRRC15 (leucine rich repeat containing 15)
- MELK (maternal embryonic leucine zipper kinase)
- MTERF3 (mitochondrial transcription termination factor 3)
- MYO1F (myosin IF)
- NNT (nicotinamide nucleotide transhydrogenase)
- NPEPL1 (aminopeptidase like 1)
- NQO2 (N-ribosyldihydronicotinamide:quinone dehydrogenase 2)
- NR4A1 (nuclear receptor subfamily 4 group A member 1)
- NRIP2 (nuclear receptor interacting protein 2)
- NRIP3 (nuclear receptor interacting protein 3)
- PHGDH (phosphoglycerate dehydrogenase)
- PLP1 (proteolipid protein 1)
- PLS3 (plastin 3)
- PLSCR2 (phospholipid scramblase 2)
- PLSCR4 (phospholipid scramblase 4)
- PLXDC1 (plexin domain containing 1)
- PLXNA1 (plexin A1)
- PLXNB1 (plexin B1)
- PODXL (podocalyxin like)
- POLR3F (RNA polymerase III subunit F)
- PPIA (peptidylprolyl isomerase A)
- PPP1R14B (protein phosphatase 1 regulatory inhibitor subunit 14B)
- PPP1R7 (protein phosphatase 1 regulatory subunit 7)
- PRX (periaxin)
- PTPN21 (protein tyrosine phosphatase non-receptor type 21)
- REEP4 (receptor accessory protein 4)
- RFPL2 (ret finger protein like 2)
- RIMS2 (regulating synaptic membrane exocytosis 2)
- RNASEH2A (ribonuclease H2 subunit A)
- RPL18 (ribosomal protein L18)
- RUVBL1 (RuvB like AAA ATPase 1)
- SIKE1 (suppressor of IKBKE 1)
- SLC22A1 (solute carrier family 22 member 1)
- SLC29A1 (solute carrier family 29 member 1 (Augustine blood group))
- SLC30A10 (solute carrier family 30 member 10)
- SLC35A1 (solute carrier family 35 member A1)
- SLC38A6 (solute carrier family 38 member 6)
- SLC38A7 (solute carrier family 38 member 7)
- SLC3A2 (solute carrier family 3 member 2)
- SNAPC3 (small nuclear RNA activating complex polypeptide 3)
- SNTB2 (syntrophin beta 2)
- SOX11 (SRY-box transcription factor 11)
- SPICE1 (spindle and centriole associated protein 1)
- SQLE (squalene epoxidase)
- SRGN (serglycin)
- SSTR3 (somatostatin receptor 3)
- STAT3 (signal transducer and activator of transcription 3)
- TAPBPL (TAP binding protein like)
- TWF2 (twinfilin actin binding protein 2)
- UBE2J1 (ubiquitin conjugating enzyme E2 J1)
- ZNF586 (zinc finger protein 586)
- ZNF83 (zinc finger protein 83)
